# ZNF608

Organism: Homo sapiens
Source: Harmonizome dataset CM4AI KOLF21J CRISPRi Gene Perturbation Atlas
Set type: gene perturbation
Association: gene-gene perturbation associations by differential expression of gene A following perturbation of gene B
Measurement: gene expression by RNA-seq

zinc finger protein 608.  (NCBI Entrez Gene Database, 57507)

Increased expression (222):
CFHR5, CDKN2B, GJB1, BMP8B, GDNF, NFAM1, TUBB8, GPR21, MYCT1, C11orf87, TMEM191B, CLEC19A, RIMBP2, SRMS, PDE6A, FAM167A, COLEC10, RXFP2, LIPH, PRELP, BTC, DGAT2L6, F8A3, ACTL7A, KCNE2,
BTBD19, PRSS22, HRG, TMEM184A, DSPP, C16orf54, ANKRD30A, KIF12, TMEM88, ITIH2, MAS1, RNF39, TRIM42, SOWAHB, ADAT3, NPIPA7, HBZ, CRYGA, RHO, GRIN2C, GALR3, FOXG1, PIGZ, LOC124905976, CCN5,
ODAD1, CCDC9B, IRAG2, GBP2, RAG1, UNC93A, MCHR1, OPRM1, G6PC1, CIROP, CFAP157, TEKTL1, WASL-DT, LOC124904411, C20orf204, H3C3, UBE2L5, H2AC1, GARIN6, CFAP141, ACER1, FMOD, SMLR1, AGT, CHRD,
PCDHB11, FOXD1, ACTL10, OR2A1, OR2A25, FAM3D, TAS2R9, TMEM235, OR2AT4, AWAT1, TFF2, OR52E5, LTF, PABPC1L2B, ABHD15, PGA4, ZNF257, SEMA3G, BHLHA9, MBL2, ERICH3, P2RY13, IL10, TEKT2, C6orf15,
ANKS4B, P2RX1, KLK15, KLK12, TEX12, ANKFN1, DRD2, GABRR2, KCNA6, CLDN34, EBLN1, GPR12, UBQLNL, CXCR2, KAZALD1, HPX, SPINK9, CTXN2, LY96, CERKL, KCNA7, CASQ1, LMX1A, FKBP1C, DRC7,
CCDC170, LY6G6C, GSDMA, CFI, FAIM2, TYR, HMGB4, NT5DC4, GFRAL, B4GALNT1, DLX6, GPR62, CTSS, NCR3, TRIM7, CLEC1A, ITGAM, GAGE10, TTC36, TBPL2, TBC1D26, PLA2G4E, SPRN, HSPB9, OR1B1,
FOXP3, CALML6, CSF3R, ALOX15B, PRRX1, AOC3, CHRM4, TAS2R46, SLC51B, ANKRD2, KCNH3, SMIM22, LRRC36, EBF2, ENDOU, CLEC7A, FNDC8, TFAP2A, RNASE1, DCAF12L1, SLC14A2, ACOX2, LACC1, DSC2, BCL9L,
ZNF609, PARP4, OXGR1, LSMEM1, CBX4, ERAS, STN1, MDGA1, CREBL2, PCP4L1, EIF4EBP2, ETV1, NPIPB7, SPIN1, LOXHD1, EGFR, CXCL12, SERINC5, RPRM, PTGDR, MTUS2, KRABD2, SEPTIN4, ARHGEF11, KIAA1671,
C6orf120, RTCB, FSTL1, C19orf73, PSPH, SKA1, SLC4A2, EFL1, PICK1, ERP44, PSMC4, IPPK, PLS1, MPZL3, C1orf54, H2AC7, UBA3, MCC, TMEM39A, PSMB4, ZNF555, ARSA

Decreased expression (117):
STOML1, BTLA, OR2A42, PTGDS, DES, PPARG, HPCAL4, RAMP3, AKR7L, FAM222A, AADACL4, TSKS, CHRNB4, TNFSF4, HIGD1B, GCKR, ZNF41, ASCL3, OXER1, SLC22A5, LRRC55, COL19A1, C11orf16, PRG4, SMIM17,
MUSTN1, NMBR, ELFN2, CRACDL, AJM1, LOC124902436, RGS22, ALDH3B1, DRC5, SIAH3, MS4A15, CPED1, CRIP2, SEMA3B, ZNF746, IBTK, ILKAP, GRID1, VMA12, ARHGEF6, CSMD1, ZNF608, FAM20A, ZBTB14, MAP1LC3B2,
C1orf116, TMEM132D, ARF3, ADCY5, RAB5A, PTPN18, EFCAB11, LRCH1, FAM185A, HTATIP2, GTPBP1, DYNC2I2, G3BP2, VIRMA, TBCD, NXPH1, SLC39A1, IRF7, SFN, HYPK, VEGFB, KREMEN1, NCOA1, SLC25A51, GBA1,
TPRG1L, GPR34, CYP7B1, ACTL6B, NUTM2G, OIP5, TTC29, PIGBOS1, ARB2A, TMEM120A, HSCB, RANBP6, PDLIM1, BCL2L12, C16orf89, G2E3, ANXA7, CDK2, PRPF39, DENND4B, LLGL2, TFCP2L1, TMEM183A, ALOX12, TOLLIP,
CIRBP, JAK2, PYGO2, TIMM8A, LIMD2, PNPLA2, DXO, TMEM253, POLR2F, PIK3R2, BBS10, LRFN1, TEX22, SYNPO2, LEMD2, ZIC3, AFF2
